# GSE201309 4 V 7 MATRINE HUMAN

Organism: Homo sapiens
Source: Enrichr library RummaGEO DrugPerturbations 2025
Set type: genes differentially expressed after treatment with a drug or compound
Resource: https://rummageo.com/

Up-regulated or higher (1044):
POLR2L, PTMS, PACSIN3, FAXDC2, TLCD4, EPHB4, ITGB5, MAEL, ARFIP2, LRRC14, DHX30, CDKN1C, REDIC1, CAPN2, ZNF300, LRCH2, DES, PLCD1, APBA2, HMBS, SMIM15, CORO1C, TMUB1, RHCE, FHL2,
PSEN2, RIPOR3, RELL2, FSCN1, KDM3B, EBAG9, CEP85, TANGO2, LMBR1, PRP4K, GSTZ1, IFT25, GYPC, RANBP9, AIFM2, PPFIA3, SCD, PDLIM5, ZNF322, BIVM, APLNR, MTHFR, PSMC2, DLG5, CERT1,
SERPINA5, IKZF4, MICALL2, CTU2, GPRC5D, SMAGP, EGFL7, MLH1, CT45A8, SACK1G, CA8, STIM1, ZNF440, NRARP, FYCO1, ABCC5, TOP3B, SYNJ2, CMPK1, PLOD1, CTR9, LYN, GTF2H1, ACVR1, SEC22C,
ENGASE, CRISP3, DRC4, MAN1A1, ADD2, POTEI, CCDC120, CTF1, SMIM29, STEAP3, SERTAD3, LSR, PEAR1, SLC35B4, PNMA8A, GFI1B, EXOC2, VPS37C, USP20, ELAPOR2, NUB1, PLXNA1, PPIL2, IQSEC2, DIRAS3,
AAAS, MRPS33, SLC12A4, MAPK1, LRRFIP2, RABGAP1L, SENP3, GATA5, HDDC2, PTP4A3, GSE1, SMAD3, MYO1E, CUL2, AHCTF1, FBXO17, TSPAN17, PCDHA4, DVL3, STAT3, STX3, LEF1, AKT1S1, IER5, MEX3D,
ITPKA, OR51I1, LCMT2, GNL1, TUBB2A, PICALM, VCL, ACCS, PABPC4, KMT5C, USP6NL, OBSCN, IPO11, SPIRE2, NDN, UNC13D, TPST2, ABO, SLC25A39, ZNF629, CNST, LEPROT, TEAD4, RNF19B, GFM2,
SRRM3, EIF2S3, EEIG2, FAM184A, NT5DC2, CCNY, SPIRE1, HGH1, APOB, CCDC8, ECM1, KIF2A, SLC25A4, PITX1, SLC30A5, UPF2, ITGB1, TBPL1, TMEM63B, NUP160, ABCB6, SYNGR2, TUBA1C, ZNF706, LONP1,
SYNGR3, ANKS6, DECR1, DHRS2, DUS4L, DDX3X, CSE1L, GATAD1, STAT5B, APOBEC3B, NFE2, DNAJB4, UBE3C, STX7, ACD, TBC1D3D, OSBPL3, PRKCB, PIP4K2A, KCNH5, MEX3A, BCL2L1, C8orf33, GATA1, FLOT2,
RRM1, GLB1, PTPN23, SLC25A23, DCAF16, VTI1B, PPP1R15A, CPOX, NCS1, MTFR1L, OTUD5, NANOS3, CMBL, KIF5A, TNXB, PKN3, PTPN18, NEDD4, RSRP1, FASTK, CAPRIN1, SLC25A24, CALU, CYTH3, COL18A1,
SAMSN1, SLC22A23, HIRA, SHB, SPMAP2L, CUL1, TBC1D7, GOLGA2, AXIN1, B3GALT9, N4BP3, KCTD7, TMEM183A, DCAF13, IFITM3, MARCKSL1, ADCK1, TIMM10B, SRPK1, ACAA1, GATD1, YES1, GNA11, OPLAH, ELOVL5,
TOP6BL, HMX3, SGMS1, PEX5, UBE2D2, ZNF777, KMT5A, ZNF502, BNIP3L, OCEL1, RHOC, SLC25A42, BSDC1, GRAP2, RDX, ABCA8, DVL1, ASAP3, SIRT5, NCAPG, EMP3, MAPDA, PAXIP1, KIF21A, ACO1,
PITRM1, PNPLA2, SRD5A1, DHFR, H2BC4, CASP2, CAMKK1, SUSD1, CHCHD3, ANKRD28, OXSR1, DNAJB6, DHX9, KLF11, TMBIM1, DIPK1A, PLEKHA5, H2AC25, CPSF1, BMX, MTPN, CYP51A1, ZFPM1, KIFC2, SMOC2,
NRDC, CERS2, PHF19, SLC13A3, NCAPG2, ACSS2, ST6GALNAC4, SLC4A2, ATN1, CYB5R1, WAC, PLOD3, HRAS, MYH10, CSTB, NAMPT, ARTN, DDX56, TMEM98, EXOC3L4, FOXO4, UFD1, PCYOX1, CHST2, ZNF572,
SEPTIN8, CHD1, YWHAZ, TMEM41A, PLD3, OR52D1, WNK4, EZH2, HDGFL3, CDC25C, SH2D3A, UBP1, AP2B1, ZNF275, FLOT1, WDR48, HOXB7, WASL, CIZ1, HSPA4, MUC1, GDI2, TAF2, ETF1, LTN1,
KLHL18, SLC6A8, NR2F6, RAD21, ERMAP, CEMIP2, PLCL1, SEPTIN11, RNF14, KIF20A, LDLR, RIPK1, CLCC1, SERPINF1, PRKAR2B, AGPAT1, ATP7B, KRT10, MCCC2, ADD1, NHERF2, TRAF4, PPOX, CTSH, BRD8,
FGFR3, SDC3, CCNG1, TUBB3, TCAF1, PUF60, STAM, SEC31A, TXNIP, ENY2, ABCB8, COMT, RNF144A, PLEKHH3, MICAL2, NOSTRIN, NIBAN2, ZNF681, PCMT1, CDYL, PLPPR2, STMN3, MTREX, LANCL3, ASH2L,
ESPN, CRYZ, CTNNBIP1, LARS2, PDZD8, PRIMPOL, STXBP5, PFKFB2, HDAC6, NFIX, CARD6, RTL8A, DYNC2I1, C1orf198, EIF5AL1, TADA3, OAT, FBXO44, DMWD, CRKL, UBAC1, TSKS, LDB2, CRY1, ABHD2,
TBL1X, CD55, PRDX5, ICAM4, BMP2K, PLCXD1, ODR4, RNF5, VWDE, SLC25A21, SLC25A38, MARCHF8, C5orf22, NLRP2, SKP1, CCDC85C, IFRD1, PTGFRN, SSBP3, PDCD6IP, APOBEC3C, CDC42BPA, CYB561, VIRMA, SLCO1A2,
CKB, ACOT9, VDAC2, SMAD6, AGRN, SLC26A6, ESS2, PHF20L1, PRSS21, SSX2, RAB27A, MRTFB, METRN, CCNA2, ABHD14B, NBPF4, ZNF518B, MAP1LC3B, ACY1, MINDY4, SERPINH1, ZAR1, MCUR1, PPT2, C8orf82,
TMEM209, RNF138, CPQ, CD46, SYAP1, KIF5B, PDE4DIP, LARP1B, SERTAD1, LIMS1, KLK1, HDGFL1, NOL4L, GTPBP3, AFDN, SMC6, ZNF74, SCRIB, INSIG1, EGLN3, SERHL2, NEFH, DUS4L-BCAP29, FCHSD1, CLCN3,
ZNF555, SMAP2, SH3GL1, FHDC1, ELP6, YOD1, CUL4B, PGGHG, ZNF276, SNX9, CTSL, LTBP4, IFITM1, FDXR, PRXL2C, FUCA2, MFGE8, ASIC4, NECAB3, NQO2, KCTD20, LRRC41, PLBD1, SEC14L1, ARL15,
CEP104, ANKRD9, XPR1, ANKRD11, MYO16, C6orf89, NME6, CLCNKB, PLCG1, SPECC1, TMEM150A, MVD, RAI14, SPATA31C2, MKRN1, ATP5F1C, PPDPFL, DNAJC1, PPM1F, LMNA, SLC2A3, FAM20B, THAP7, REPIN1, ISYNA1,
ADGRL1, DDHD2, R3HDM4, USP15, MPDU1, HEPACAM2, ZBTB12, CTTN, ZNF746, MAGEA9B, CDC23, EIF4G2, ZDHHC3, ANKMY2, NBPF1, TCP1, MSL3, PRICKLE1, TNPO3, HLTF, SEPTIN5, UBR5, PBX2, LYSMD3, ZBTB38,
SDE2, ALDH4A1, HMGA1, CKAP5, NECTIN2, COPB1, PRPF38B, PRKCQ, PROC, ATP7A, TCF7L2, ADAMTSL4, ARL5B, GALP, RBFOX2, TRIM37, CALB1, HSF1, SLC6A9, KLF1, NMD3, RAB11FIP5, ZNF282, AGPAT4, GGT7,
PIGU, NUP205, TRIB2, C1orf226, GIPR, SLC41A1, PFKFB4, RBSN, KRABD3, SBDS, PROS1, YIF1B, BTNL9, NBAS, DENND5A, PRKAB1, CMTM4, SPDYC, NDEL1, HSD3B7, HBS1L, CXCL11, GAREM2, TTC38, ATG9A,
ISOC1, KLHDC10, EXOSC10, HSPB1, DYNC1LI1, ZNF473, C19orf84, GNB1L, MYLIP, EXOSC7, AIRIM, TMEM164, MIMS2, NAPRT, PXDN, HRC, ABCF1, CSNK2B, HDAC3, CTSZ, TRPV2, ATP6V0A1, TBC1D3I, ZHX1, PTPRS,
PGPEP1, ELOVL6, FRRS1, FOXG1, MSH3, CASS4, TACR1, DNAJB1, LY6E, TSG101, TRDN, NUDT4, OR2AG2, GAS2L1, SH3GLB2, AMMECR1, EPM2AIP1, ACTR3B, NEDD4L, CDC25A, STAU1, MSH2, MAPK15, PER3, ALDH1L2,
RDH13, EXO1, SGK1, ATP6V1C1, RHEB, PLXNA3, SNCG, SEMA4B, PPIP5K2, UGCG, TFPI, CPPED1, GTPBP4, ABRAXAS1, ST6GALNAC1, NATD1, IQSEC1, VRTN, COMMD3-BMI1, H2AC6, RTL8C, CDC45, CYREN, CHML, MIER2,
VCX3B, FURIN, CRK, RNASEH1, TOR1AIP2, ARHGAP21, STXBP1, SHISA5, NGRN, MAP3K4, CISH, ASAH2, ZNF664, MOB1B, ERGIC1, VHL, JAG2, DHRS3, CCDC71L, GABRG3, BCL6B, MCL1, PCSK1N, CREG1, PRKCI,
DUSP21, SPTBN2, ASL, GPR158, TBL2, FZD9, PTDSS2, EPOR, SELENOW, DGCR8, CLSTN3, ADIPOR1, LYRM7, KIFC3, CPED1, GSTK1, HIP1R, UBL4A, PRC1, UGT8, SLC2A1, PDIK1L, BTG2, SPAG9, SLC25A13,
PITX3, PSMA1, IGSF11, NUDCD1, MPZL1, NUP43, MEAK7, ZMYND8, UROD, DNAJC6, FZD5, PKLR, RFESD, UBR3, PHF13, KEL, LRP12, SIX5, DDIT4, SERPINB6, DIMT1, FOXL2, UBE2L3, CREM, TRIM24,
IFI30, ZNF260, ZNF195, ARL4A, CD2AP, IPO7, ATG10, PARP12, ATP8B2, ERC2, DYRK3, CCDC47, H2AC19, HIC2, CD59, USP27X, REEP6, TYRO3, ICAM2, STAT5A, B4GALT3, PAFAH1B3, LZTS2, STK40, BET1L,
EXOC4, AACS, SLC39A4, FAF1, GDPD1, PSMD5, KIDINS220, TSPO, CRTAP, TUBB6, RAB11FIP4, ATRIP, GADD45A, RING1, NCOA1, KIF1C, ABCA7, PYCR1, DSG2, CD163L1, TOP1MT, KANK2, PDE8A, CCAR1, NKTR,
WSB2, WDR45, PI4KA, ECE1, KIF2C, OSBPL9, KCNH4, SELENON, KIF1B, ALDOC, KCNH2, TPMT, TUBB, GIPC1, PGM3, TRIM44, PLVAP, TMC6, PPP1R16A, PCYT2, BAIAP2, MAPRE3, KIAA1143, ETV1, PIM2,
RTL10, NUDT12, DMPK, MON1A, SACK1A, AGK, PLAAT3, MAPK6, FREM1, CAPN7, KLF3, SLC66A1, KIF20B, SETD2, MOV10, NOC2L, NYAP2, SLC37A3, MAP3K10, MUSK, TRUB2, DFFA, RHOBTB3, RBPMS2, TRMT2A,
CYB561A3, STX2, ARIH2, NAA11, TAF3, C19orf67, MARCHF9, NHSL3, ARHGEF12, ZDHHC14, PHLDA2, PRKAR2A, UAP1, TTC32, CPNE7, GALNT10, TYW2, CPTP, EPB41, CTXN1, MTCH1, INTS8, EMC8, LZTR1, DYNC1I2,
USP32, HIVEP1, PIGH, DYNLT1, AMBRA1, PGAP2, CLIC2, TNIK, DOK7, PCGF5, NAV1, TGM2, YME1L1, CELF1, HSPA9, GALNT12, ADAM9, GAB3, WWP1, ADAMTSL5, CDC27, ITM2A, NUDT16, USP2, CDC5L,
CFH, ATP6V1F, VIPR2, DHX29, ILRUN, RAD50, LUZP4, VAPB, FBH1, ANK3, ERBIN, MCAM, RENBP, SOCS2, TSPAN14, API5, KLHL21, PSMC3, ZNF696, SPATC1L, CTNNA1, OR2W3, GULP1, CDC34, LUC7L2,
RAB31, H2BC11, GGPS1, MTCL1, RLF, TMEM14C, PAIP1, DGCR2, CNOT10, CTNNB1, SARS1, IFT56, MPP3, PRNP, TMT1A, RNASE1, MPC2, CPEB4, SCAP, TSPAN13, SQLE, ZNF595, GART, SLC30A10, SLC25A37,
PCSK9, NDUFV3, TNFRSF1B, ZFTRAF1, USP47, RAB11FIP1, GALNT11, CAPNS1, CHPF, TFDP2, TAC4, CACNA1F, SLC22A5, C6orf47, MFN2, ELP4, SSX2IP, CDC42SE1, PIK3R2, IDI1, SREBF1, BLVRA, ABHD5, USP21, HDHD3,
TFR2, FAM53C, TMEM161B, NOM1, HSDL2, DNAAF3, B4GALNT1, PLA2G12A, OGA, PPP1R26, SAR1B, NPTXR, FAM3A, MBNL2, PRDX2, YDJC, HAUS6, MINK1, FAM117A, EIF2AK1, MAFA, SPATA33, ST8SIA6, DNMT3B, FECH,
ID3, HOXC9, RPS6KC1, FYN, AIDA, SPTLC2, AGAP3, AKR1C3, ZDHHC8, NPL, MARCHF6, SMAD5, USP48, HBD, CYSTM1, NBR1, SPHK1, PHLDB1, MAF1

Down-regulated or lower (1199):
AARS1, ABCA2, ABCB7, ABHD10, ABHD17C, ABI3, ABTB2, ACAA2, ACAD10, ACAD8, ACAD9, ACAP1, ACD, ACIN1, ACOT11, ACSL5, ACSS1, ACTR2, ACTR3, ACTRT3, ACVR1B, ADAM15, ADAP1, ADGRE5, ADNP2,
ADPGK, ADRM1, ADSL, AGAP2, AHR, AHRR, AKAP8, AKNA, ALDH18A1, ALG1, ALG12, ALG3, ALS2, ANAPC5, ANKLE1, ANKRD10, ANKRD13D, ANKRD35, ANKRD44, ANPEP, ANXA5, ANXA6, AP1B1, AP1M1, AP5Z1,
APH1A, APLP2, APMAP, APOBR, APP, ARAP1, ARCN1, ARFGAP1, ARGLU1, ARHGAP15, ARHGAP26, ARHGAP27, ARHGAP30, ARHGAP4, ARHGAP45, ARHGDIA, ARHGEF1, ARHGEF2, ARHGEF40, ARHGEF6, ARHGEF7, ARID5A, ARL6IP4, ARMCX5, ARMH1,
ARMH3, ARPC1B, ARPC2, ARRB2, ARRDC1, ASB2, ASMTL, ASPNAT, ASPSCR1, ASS1, ATF4, ATF5, ATG16L2, ATG3, ATG4B, ATG7, ATIC, ATMIN, ATP2A3, ATP2C1, ATP5F1A, ATP5MC1, ATP6AP2, ATP6V0B, ATP8B4,
ATPAF1, ATRAID, ATXN1, ATXN10, AURKAIP1, AZU1, B2M, B4GALT5, BABAM1, BAHCC1, BBX, BCKDK, BCL2, BCL3, BCS1L, BECN1, BID, BMF, BMP8A, BORA, BPI, BRD1, BRI3BP, BRMS1L, BTBD6,
BTBD9, BTN3A2, BUB3, BUD13, BYSL, C14orf119, C3orf80, C4orf46, CA2, CACNA2D4, CACUL1, CALM1, CAPZB, CARD16, CARD19, CARD8, CARD9, CARS2, CASP8, CBR1, CCAR2, CCDC146, CCDC88B, CCL3, CCNA1,
CCNB1IP1, CCND2, CCR1, CCS, CCZ1B, CD300LF, CD33, CD4, CD44, CD47, CD53, CD79B, CD82, CD86, CDC42EP3, CDCA5, CDCA7, CDCA7L, CDIP1, CDIPT, CDK2AP1, CDK2AP2, CDK5RAP3, CDK9, CDKN2A,
CDKN2B, CDO1, CDV3, CEACAM21, CEBPG, CELF2, CENPM, CERK, CERS6, CFAP119, CFAP410, CFAP92, CHCHD5, CHCHD7, CHI3L1, CHKA, CHKB, CHMP1B, CHMP2A, CHRFAM7A, CHST11, CHST12, CHST4, CHSY1, CHTF18,
CHTF8, CKAP2, CLCF1, CLCN7, CLEC11A, CLEC4D, CLN6, CLNS1A, CLSTN1, CLTCL1, CMTM3, CNBP, CNDP2, CNOT9, CNPY3, CNTNAP3B, COMMD6, COMMD8, COPE, COPS7B, COQ2, COQ8A, CORO7-PAM16, COTL1, COX14,
CPA6, CPNE1, CPT1A, CPT1B, CRACDL, CREB1, CREB5, CREBZF, CRELD1, CRELD2, CRTC1, CSK, CSNK1E, CSRP1, CST7, CTBP2, CTDP1, CTSA, CTSC, CTSS, CTSW, CUL4A, CUTC, CWF19L1, CXCR2,
CXCR3, CXXC1, CYB561D2, CYB5A, CYB5B, CYB5R3, CYP1B1, CYTH4, DAGLB, DAZAP2, DBNL, DCPS, DCUN1D2, DDOST, DDTL, DDX19A, DDX19B, DDX24, DDX28, DDX39A, DDX41, DDX49, DDX54, DDX60L, DEF6,
DELE1, DEMA1, DEPDC5, DERA, DGKD, DGKG, DHODH, DHRS7, DHX37, DHX38, DIS3, DNAJB5, DNAJC3, DNTTIP1, DOCK2, DOK2, DOK3, DPAGT1, DPEP2, DPF2, DPP3, DPP7, DRAP1, DST, DUS3L,
DUSP2, EBF3, ECH1, EEF1B2, EEFSEC, EEPD1, EFHD2, EHD1, EIF3C, EIF3D, EIF3L, EIF4B, EIF4E2, EIF4EBP1, ELMO1, ELOB, ELOF1, ELP2, EMC9, EME1, EMG1, EMILIN2, ENOSF1, EOMES, EPB41L3,
EPG5, EPX, ERCC5, ERGIC3, ERLIN1, ERP27, ETV6, EXO5, EXOC3, EXOSC2, EXOSC5, EZR, F8A1, F8A2, F8A3, FABP5, FAHD1, FAM111A, FAM162A, FAM168A, FAM32A, FAM43A, FAM81A, FANCG, FARSA,
FAU, FBRSL1, FBXL19, FBXO41, FCGR1A, FCHSD2, FERMT3, FES, FGFBP3, FGR, FIBP, FIG4, FKBP1A, FLII, FMNL1, FNBP1, FNDC3B, FOSL2, FPGS, FPR2, FRY, FSTL5, FTSJ3, FUT4, FUT7,
GALNT1, GALNT3, GAPDH, GAPT, GCNT1, GDAP1, GET3, GIT2, GLG1, GLRX, GLS2, GLYAT, GMFG, GMIP, GMPR2, GNAI2, GNAS, GNPDA1, GNPTG, GOLGA8H, GPR141, GPR160, GPR183, GPR35, GPR85,
GPT2, GPX1, GRAMD4, GRB2, GRID1, GRIPAP1, GRK2, GRWD1, GSDMD, GSN, GSPT2, GSTM1, GTF2E1, GTF3A, GTF3C5, GTPBP6, GTSE1, HACD2, HACL2, HADH, HCFC1R1, HCLS1, HCST, HDHD5, HECA,
HEXA, HHAT, HIF1AN, HIKESHI, HINFP, HINT2, HIRIP3, HJURP, HLA-C, HM13, HNRNPF, HNRNPUL2, HOMER3, HOXA1, HOXA10, HOXA11, HOXA4, HOXA5, HOXA9, HOXD11, HOXD9, HPDL, HPS1, HPS6, HS6ST1,
HSD17B11, HSD17B12, HSH2D, HYI, ICAM3, ICOSLG, IDH2, IDH3B, IFFO1, IFITM10, IFITM2, IFNGR1, IFT57, IGF1R, IGFBP7, IKBKB, IKBKE, IL17RA, IL2RG, IL4R, IL6R, IMPA2, IMPACT, ING5, INPP1,
INPP5A, INPP5D, INSR, IPO4, IPO5, IQCB1, IQCE, IRAG2, IRAK3, IRF2BP2, IRF3, IRS2, ISG20, IST1, ITGA4, ITGA5, ITGB2, ITGB7, ITM2B, ITM2C, ITPR2, JDP2, JMJD8, KARS1, KAT14,
KAT5, KCNAB2, KCNE3, KCNN2, KCTD10, KDM2B, KIAA0930, KLF13, KLHL6, KXD1, L3MBTL2, LACC1, LAIR1, LAMC1, LAMP1, LAMP2, LAPTM5, LCP2, LDLRAD4, LEO1, LGALS1, LGALS12, LIMD2, LIPN, LITAF,
LKAAEAR1, LMAN1, LMAN2, LMAN2L, LMO7, LPCAT1, LPCAT2, LPCAT4, LPXN, LRCH1, LRCH4, LRFN4, LRIG1, LRIG3, LRPAP1, LRPPRC, LRRC37A3, LRRC58, LRRC8C, LRRC8D, LRRK1, LYST, LYZ, M6PR, MACROD1,
MAFK, MAGED1, MAML3, MAN2B1, MAN2B2, MAN2C1, MANBA, MANEAL, MANF, MAP10, MAP2K3, MAP3K11, MAP4K2, MAPK12, MAPKAPK3, MARS1, MARS2, MATK, MBD1, MBTPS1, MCAT, MCM5, MCM7, MDH1, MEST,
METAP2, METTL17, METTL26, METTL3, MEX3C, MFNG, MFSD1, MFSD2A, MIPEP, MIS18BP1, MLC1, MLEC, MLKL, MLST8, MMP14, MMS19, MOGAT1, MOGAT2, MOGS, MRM1, MRPL3, MRPL38, MRPL44, MRPL53, MRPL57,
MRPS11, MSANTD4, MSL2, MSRB1, MSRB3, MT2A, MTA1, MTA3, MTAP, MTERF4, MTFP1, MTG1, MTHFD2, MTO1, MTSS2, MX2, MYB, MYG1, MYH9, MYL6, MYO1F, MYO1G, NADSYN1, NARS1, NAXD,
NBPF8, NCAPD2, NCAPG, NCAPH2, NCF1, NCKAP1L, NCLN, NDUFA10, NDUFA6, NDUFA9, NDUFB10, NDUFB8, NDUFC2-KCTD14, NDUFS8, NDUFV1, NECTIN1, NEIL3, NEK6, NFAM1, NFE2L1, NFKB1, NFKBIE, NHERF1, NHLRC3, NIBAN1,
NIN, NINJ1, NIP7, NIT2, NLRX1, NME8, NOB1, NOG, NOL6, NOMO3, NOP56, NOTCH2, NPDC1, NPIPA9, NPIPB3, NPTN, NREP, NRN1, NRROS, NT5C2, NUCB2, NUDT1, NUDT21, NXT2, OAF,
OBI1, ODAD2, OLIG1, ORAI1, ORAI2, ORMDL1, OS9, OSBPL5, OTUB1, OXCT1, OXER1, P2RY8, P3H1, P4HB, P4HTM, PACSIN2, PALD1, PARN, PARP4, PARP8, PARVG, PATZ1, PCDH8, PCDHB11, PCDHGA5,
PCGF1, PCID2, PCNA, PCNX1, PCSK7, PDE6D, PDE7A, PDF, PDGFC, PDIA6, PDLIM2, PES1, PFDN1, PFKL, PGAM4, PGBD5, PGK1, PGM2, PHB1, PHGDH, PIGN, PIGT, PIK3AP1, PIK3R1, PIK3R5,
PIK3R6, PIP5K1A, PITPNB, PKM, PKN1, PLAAT5, PLAU, PLCG2, PLD4, PLEKHA2, PLEKHB2, PLEKHO1, PLEKHO2, PLP2, PLPBP, PLPP5, PLPPR3, PLXND1, PM20D2, PMEPA1, PMM2, PMVK, PNKD, POLA2, POLD1,
POLD2, POLD3, POLDIP3, POLE3, POLK, POLM, POLR3H, PPAN-P2RY11, PPCS, PPIB, PPP1CA, PPP2R1A, PPP2R2D, PPP3CA, PPP3CB, PPP4R3A, PPP6R1, PPY, PRCP, PRDM13, PRDM8, PREB, PRG2, PRKAR1A, PRKCD,
PRKCSH, PRMT1, PRMT2IP, PRPF19, PRPF31, PRPF6, PRR33, PRRT4, PSAT1, PSMA7, PSMB10, PSMB8, PSMD7, PSTPIP1, PTGER4, PTGES2, PTGR3, PTPN2, PTPN6, PTPN7, PTPN9, PTPRA, PTPRCAP, PUM3, PUS1,
PWWP2B, PXK, PYCARD, PYGB, PYGL, QDPR, QPCT, QTGAL, QTRT1, QTRT2, RAB32, RAB33A, RAB37, RAB5C, RAB5IF, RAB7A, RAB8A, RABAC1, RABL2A, RABL2B, RAC2, RACK1, RALGAPA2, RANGAP1, RAP1GDS1,
RAPGEF1, RASA3, RASGRP2, RASSF2, RASSF3, RASSF9, RAVER2, RBCK1, RBFA, RBM26, RBM38, RBM4, RBMS1, RBPJ, RCC1, RCE1, RECK, RECQL, RELT, REST, RETN, RFLNB, RFT1, RFTN1, RFX8,
RGS1, RGS19, RHBDD3, RHBDF2, RHOF, RHOU, RILPL2, RMND5A, RNASE2, RNASE3, RNASEH2C, RNF121, RNF130, RNF26, RNF4, ROCK1, RPA4, RPGR, RPN1, RPS6KA1, RPS6KA4, RPUSD4, RRBP1, RRP12, RRP7A,
RRS1, RTCB, RUNX3, RUSF1, RUVBL1, RUVBL2, RXRA, S100A10, S100A6, S100A9, S100B, S100P, S1PR3, S1PR4, SAMD10, SAMD9L, SAMM50, SAP18, SART1, SASH3, SATB1, SCLY, SCO2, SCPEP1, SEC11C,
SEC23B, SEC24D, SEC31B, SELENOO, SELENOT, SELL, SELPLG, SEMA4D, SEPSECS, SEPTIN7, SERPINB10, SERPINB2, SERTAD2, SETD7, SFI1, SFXN4, SH3BGRL3, SH3BP1, SH3BP2, SH3KBP1, SH3RF1, SHCBP1, SHKBP1, SHMT2, SHOC2,
SIGLEC10, SIGLEC5, SIGMAR1, SIRPB1, SIRT7, SIVA1, SLAIN1, SLC12A7, SLC16A10, SLC16A3, SLC16A7, SLC17A9, SLC23A1, SLC25A19, SLC25A28, SLC25A29, SLC27A2, SLC27A3, SLC29A2, SLC35F2, SLC36A4, SLC38A10, SLC41A3, SLC43A1, SLC66A2,
SLC75A1, SLC7A2, SLC7A8, SLCO4A1, SLFN13, SLITRK4, SLX1A, SMAD1, SMAD2, SMARCB1, SMIM3, SMU1, SNRPB, SNRPF, SNRPN, SNTB1, SNU13, SNX17, SNX20, SNX5, SOBP, SORD, SORL1, SPART, SPEG,
SPI1, SPINT1, SPNS2, SPNS3, SPRY2, SPTAN1, SQOR, SRF, SRGN, SRPRA, SRPRB, SRRT, SSH3, SSR1, SSR2, ST3GAL4, STAC, STAC3, STAT6, STK10, STK11IP, STK26, STK39, STT3A, STX16,
STX8, SUMF2, SUN2, SUPT16H, SUPT5H, SURF4, SV2A, SWSAP1, SYK, SYNE3, SYNGR1, SYTL1, TACC1, TACC3, TAF1C, TAGAP, TARBP1, TASL, TAX1BP1, TBC1D1, TBC1D10C, TBC1D22A, TBC1D2B, TBC1D3E, TBC1D8,
TBCB, TCEAL4, TCIRG1, TDP1, TELO2, TENT5A, TERF1, TERT, TESC, TFDP1, TGOLN2, THAP11, THAP12, THOC6, THYN1, TIFA, TIMM13, TIMM21, TLE1, TLE4, TM7SF3, TM9SF2, TMBIM6, TMC8, TMED3,
TMED4, TMED9, TMEM106C, TMEM109, TMEM123, TMEM185A, TMEM208, TMEM259, TMEM33, TMEM63C, TMEM87A, TMEM94, TMTC4, TMX1, TNF, TNFAIP8, TNFRSF1A, TNIP1, TNK2, TNRC18, TOM1, TOX4, TPCN2, TPI1, TPM4,
TPP2, TPRA1, TRABD, TRAM1, TRAP1, TRERF1, TRIB1, TRIM13, TRIM26, TRIOBP, TRMT61A, TRPM2, TSC22D3, TSPAN3, TSPOAP1, TTC19, TTC31, TTI2, TUBA1A, TUBA4A, TUBB4B, TUBGCP3, TUFM, TUSC1, TWNK,
TYMS, UBA5, UBE2C, UBE2M, UBE2Q1, UBE2Z, UBL7, UBTD2, UBTF, UCK1, UCP2, UGT3A2, UHRF2, UMPS, UNC5C, UNC93B1, UNG, UPF1, UQCC1, UQCR10, USP13, USP4, USP5, USPL1, UTP3,
VAC14, VAMP8, VAT1, VAV1, VCP, VEZT, VIM, VLDLR, VPS16, VPS18, VPS4A, VPS51, VPS72, VTI1A, WAS, WDR17, WDR54, WDR83, WIPF1, WNT7B, WWC3, WWP2, XAB2, XPNPEP1, XRCC6,
XRN2, XYLT2, YEATS2, YIPF3, YWHAB, ZBED4, ZBTB1, ZBTB44, ZC3H10, ZDHHC12, ZDHHC16, ZDHHC20, ZDHHC6, ZIK1, ZMYM2, ZNF107, ZNF141, ZNF226, ZNF229, ZNF251, ZNF26, ZNF263, ZNF266, ZNF268, ZNF329,
ZNF331, ZNF362, ZNF416, ZNF419, ZNF44, ZNF492, ZNF519, ZNF528, ZNF544, ZNF585B, ZNF649, ZNF708, ZNF736, ZNF738, ZNF75A, ZNF772, ZNF875, ZNG1A, ZNRD2, ZNRF1, ZRANB1, ZW10, ZXDC, ZYX

Study: GSE201309
